Organism: Homo sapiens
Source: CM4AI KOLF21J CRISPRi Gene Perturbation Atlas, Harmonizome

Up-regulated genes (236):
C2CD4A, PNMA6F, ADH1B, ERAP2, KLHL41, RHEX, OVOL3, KLHL1, PTPRC, MROH6, PSORS1C1, MUSK, SACK1A, SLCO1B3, GLYATL3, ACR, IGDCC3, MAPK8IP3, ART4, MC5R, TCHH, SPIN3, CDC42BPG, RAD9B, NEUROG3,
OR52H1, SLC28A1, ISLR2, FGL2, TM4SF20, PKD2L1, GLIPR1L2, ALPK2, FCMR, SRGAP2C, PRG4, LST1, PANO1, APOC2, C20orf144, KCNA2, MGAM, CA7, DPP10, GABBR1, CST11, GAS2L2, ADRA1B, ITGAM, IRX4,
ULBP3, APOA5, HMGCS2, FBXO39, JPH3, OR9Q1, LAMP3, ZAR1, HEPHL1, TPM1, PCDHB6, CPVL, SELENOH, FBXL8, PCK1, LRRC71, GATA1, MEOX1, ZNF322, SLC13A1, PTGIR, SLC22A7, IL31RA, PRR29, PGAP1,
MLN, NTRK2, SETDB1, C6orf58, ZFP57, C2orf15, GPX2, SULT1A3, ARHGDIB, PCDHA7, PHF7, LPAR5, AGR3, GDAP1, CLEC18A, GPR6, PROX2, MGAT4D, APOH, TMEM40, UBXN4, LMO1, SMLR1, TLE4, WNT2,
ALPG, KRT77, PPEF2, SLC22A9, RHAG, DCT, CELF6, ZNF496, NT5DC3, BFSP2, CARD9, CMBL, MUC13, FAM90A24, RYR2, HOXC8, MYBPHL, ZNF728, TYROBP, XKR5, NME6, CMTM2, FAM20A, CCIN, GPR179,
CALHM1, PTGDR2, IMPG2, SAP130, TAS2R13, ZFPL1, ABCA4, C1QTNF9B, GOLGA6L4, PPP2R5E, RAD17, RAB7B, BANF2, CORT, ZNF836, THG1L, PIWIL3, GPBAR1, KCNK3, CECR2, SEMA4D, GCSAML, MARCHF4, TMEM63B, CCN3,
TMEM176A, HSPA6, VWA3A, ROPN1B, SLC2A5, SDR9C7, RNF113B, GLUD2, PADI6, TAGAP, NT5DC4, NCBP2L, UGT1A10, ZNF492, OR3A2, CYB561D1, CYRIA, MACROH2A1, CLN6, NOTCH2NLB, OR56B2, H4C14, GNG13, PNISR, KIAA1217,
ARSH, ITIH3, LY6H, TMEM168, ACSBG2, KAT2B, SDCBP, KRTAP12-1, ARHGAP36, PRG3, WFDC9, PYHIN1, TCERG1L, C21orf91, CEP295NL, RUMY4, ESPNL, DAW1, CALML6, ALLC, SIX6, S100A7, VXN, MYO1D, OLFM4,
DMRTC1B, C1orf141, NUTM2D, MPV17, NLRP9, GMCL2, RNASE7, WNT11, MOG, OR56A3, EXOC1L, POF1B, USP17L4, TAS1R2, RORC, RAB41, AGA, CDIP1, CERS3, DNAJC5B, GOLGA6C, LRRN4CL, CALCRL, USP31, FBXO30,
DMRTB1, DCBLD2, CSF3, SPX, TBX10, IFT122, LRG1, CBX2, CHST5, WDR87, TMEM156

Silenced gene: TP53I11
